SA-1939007
Homo sapiens, Enrichr library LINCS L1000 Chem Pert Consensus Sigs

Set type: genes differentially expressed after treatment with a drug or compound
Resource: https://maayanlab.cloud/sigcom-lincs/#/Download

Up-regulated or higher (245):
A2M, AACS, ACAA1, ACAT2, ACP5, ACTA2, ADCY1, ADD3, ADGRG2, AIMP2, ALCAM, ALDH3A1, ALG5, AMIGO2, AMOTL2, APOD, AREG, ASNS, ASPN, ATF1, ATP11B, AVEN, BBX, BEX4, BGN,
BHLHE41, BID, BIRC2, BLNK, BUB3, CCDC91, CCDC92, CCL21, CCL5, CCN1, CCND2, CD1C, CD200, CD48, CD7, CHEK1, CHI3L1, CHPT1, CLDN1, CLEC7A, CLIC3, CLTB, CNPY3, COL16A1, COL2A1,
COL6A3, COLGALT2, COMP, CRYAB, CST3, CTBS, CTSE, CTSS, CXCL9, CYBA, CYCS, CYP11B2, DCSTAMP, DDIT3, DECR1, DENND2D, DEPTOR, DHCR24, DHRS2, DHRS7, DLC1, DMAC2L, DNM1L, DSP, EIF5A,
ELAVL3, ENC1, ENOPH1, EVI2A, FABP4, FBXO21, FDX1, FNTA, G0S2, GGCT, GGH, GNAS, GNPDA1, GOLGA8A, GOLT1B, GPX7, GSPT2, GTF3A, GTPBP8, HACD3, HBEGF, HDAC9, HMGN3, HOMER1, HOPX,
HOXC10, HOXC6, ICAM1, ICAM2, IGF2BP3, IL1RN, IL27RA, IL2RG, INAVA, ITFG1, ITGBL1, ITM2A, JAK2, KCNJ16, KLK10, KLK5, KRT14, KRT19, KRT5, LAMC2, LAMP5, LEF1, LGALS2, LPAR6, LSP1,
LTBP2, LY6D, LY75, LY96, LYZ, MAGED1, MAP6D1, MGP, MICAL2, MICALL1, MMP7, MRE11, MRPS35, MSLN, MTHFD2, MTMR1, MYL6B, MYOM2, MZB1, NEDD9, NETO2, NFATC3, NPEPL1, NSDHL, NTRK2,
NUPR1, OGFOD3, OLFM4, PAN2, PARP2, PCP4, PDE10A, PDGFC, PDGFRL, PEG3, PEX11A, PIEZO1, PKIA, PKP1, PLAAT3, PLBD1, PNMA8A, PNPLA2, POU2AF1, PPIF, PRPF4, PTS, QPCT, RAB25, RAC2,
RARRES1, RBM34, REEP5, RELN, RGS4, RHCG, RIOX2, RNF128, RNF187, RNF43, RRS1, RTCA, SC5D, SCG5, SCUBE2, SELPLG, SEMA3C, SESN1, SIDT2, SLC38A1, SLC39A4, SLC6A14, SLC7A1, SLC7A8, SMCO4,
SOAT1, SOSTDC1, SPARC, SPINT1, SRPK2, ST14, STC2, STEAP1, STIMATE, TAGLN, TAX1BP3, TBC1D9B, TESC, TGFA, THBS2, THYN1, TLK2, TM4SF1, TM9SF3, TMC6, TMEM45A, TNNC1, TPD52L2, TPSAB1, TPSB2,
TRIM29, TRIM8, TSNAX, TXNDC9, UCHL3, UFM1, UGDH, UNC50, UPP1, VTCN1, WDR7, WIF1, WT1, XPNPEP1, ZBED2, ZC2HC1A, ZFPM2, ZMIZ1, ZMYND8, ZNF185

Down-regulated or lower (248):
SPATS2L MKNK1 HILPDA SLC17A4 GRB7 C3AR1 CNN3 OSR2 CTSL B4GALT5 COL21A1 GPM6B CDC25B SIX2 ASRGL1 S100A8 LPP CX3CR1 CYP2A6 CPS1 FZD5 SPTBN1 SERPIND1 MGLL GAREM1
SPAG6 YWHAQ CLU ALDOB GC STON1 ZKSCAN1 PID1 MSX1 RAB9A ENPP4 IL33 BASP1 AKR1C4 MTTP RHOB CYP2C8 TBC1D8 GUCY1A1 ASCL1 TMEM14A ACLY SLPI STEAP3 CSRP2
BTBD3 RUNX3 SMTN SPSB3 SLC39A8 C1QTNF3 HPX DHRS3 CLDN10 SELENOP LRIG1 ARG1 REG3A C4BPA TSPAN12 PCK1 DEPP1 LITAF RNASE1 CPT1A KHDRBS3 SAMSN1 ATP1A1 CGA GSTA1
LAMA4 EZH2 SOWAHC ACOX2 PALMD TXN CHN1 MFAP2 PFKFB3 BTG1 BHMT2 ABLIM1 PTPRZ1 CST7 RGS2 KCNK3 TCEA2 RAB13 CP HSD17B6 GSDMB FOXF1 BHMT GCLC RCAN2
RPS6KA5 CYB5A AHNAK2 SASH1 ITGA5 PRTN3 TRIB2 MECOM C5 PLAGL1 FOXO1 ORM1 SCRG1 GNG11 TMEM100 HEY1 TFR2 KIF20A ENPP2 PCDH17 RBPMS TDO2 GADD45G USP12 DAAM2
HOXB2 PIR AGTR1 ITPKB KMO TNC SYT17 UNC13B AHCYL1 SCGB2A1 PSMD3 CEACAM6 CES1 SLC15A2 KANK2 SERPING1 CRK F13B CPM PELI2 BAALC EGLN3 NES CFHR2 SPON1
PRDX1 EDNRB KCNS3 ZDHHC11 SLC2A5 ALDH1A3 SPARCL1 RARRES2 BPHL TOX3 LOXL2 ETNPPL ABCA1 MARCKS CKB TUBB2A ZNF395 HSPA2 FAM107A KCNN3 CEACAM1 PIK3CA HLA-B METRN WNT5A
ST6GAL1 SLC26A2 SCGN CBX1 MID1 ABCG2 LYST CPA3 C6 TP53BP2 IGFBP2 MEIS1 LTBP1 ENPEP GDF15 PRKD3 THBS1 HTRA2 TMSB15A SNCAIP SLC1A3 BIK MAN2B1 HP EPB41L3
TMEM176B SOX13 AGT UGT2B4 KCNN4 CAV2 MAP7 CCL4 ACTB ETS2 HSD11B1 EZR CAV1 S100A9 SDC2 WEE1 SPOCK1 HBB STOM SLC22A4 MCL1 SERPINB2 TAGLN2 ACKR3 OLFML2A
DST TMEM176A IDO1 CEACAM5 RASL12 CFHR4 GAL TLR4 TNFRSF21 HNMT AXL PLA2G2A CELSR1 CHST1 PTPRG SOX4 HLX SWAP70 RET TNFSF10 ADA LAPTM4B STXBP6
